# skimmianine

Organism: Homo sapiens
Source: DSigDB
Evidence: expression signature from Connectivity Map microarrays

Down in HL60 cells (24):
CEP76, CPD, CSNK2A1, CYP1B1, DENND4A, DLX2, EIF4A1, FCHSD2, FECH, HSF2, LGR4, MAFF, MED21, NACC2, PDGFC, RNF8, SNORA48, SNORA67, SNORD10, UBE2N, URB1, WRN, XPO7, XYLT1

Up in HL60 cells (9):
- F7 (coagulation factor VII)
- MAP1A (microtubule associated protein 1A)
- NAG18
- PRB1 (proline rich protein BstNI subfamily 1)
- RBPMS (RNA binding protein, mRNA processing factor)
- SERPINH1 (serpin family H member 1)
- SLC16A3 (solute carrier family 16 member 3)
- SPANXC (SPANX family member C)
- SPANXD (SPANX family member D)

Up in MCF7 cells (4):
- IFI6 (interferon alpha inducible protein 6)
- IFIT1 (interferon induced protein with tetratricopeptide repeats 1)
- IRF9 (interferon regulatory factor 9)
- OAS1 (2'-5'-oligoadenylate synthetase 1)

Down in PC3 cells (1):
CYP1B1
